Organism: Homo sapiens
Source: Enrichr library LINCS L1000 Chem Pert
Set type: genes differentially expressed after treatment with a drug or compound
Resource: https://clue.io/

Up-regulated or higher (50):
ABHD2, ADAP1, ADRA1A, ALOX5AP, ANXA2P1, ANXA2P2, BBS4, BGN, BICD2, BRF2, CAD, CAPN10, CASKIN2, CASP6, CCDC91, CD81, CDK10, CEP104, CLN3, CLN5, CRK, CYP2R1, DTNA, ECEL1, EIF4EBP1,
EP300, EPRS1, FBXO24, FN1, HAVCR1, HUS1, IFRD1, IL12A, KRT84, LILRB3, LOXL1, MLNR, NFIB, NRP1, NRSN2, NRTN, NTRK2, PKP3, PPARG, PPFIBP2, PPIA, SMC1A, SUV39H1, TNFRSF4, UCP3

Down-regulated or lower (74):
- ABCF2 (ATP binding cassette subfamily F member 2)
- ABHD6 (abhydrolase domain containing 6, acylglycerol lipase)
- AP3S2 (adaptor related protein complex 3 subunit sigma 2)
- APOC4 (apolipoprotein C4)
- APOL1 (apolipoprotein L1)
- ARHGAP25 (Rho GTPase activating protein 25)
- ARHGAP35 (Rho GTPase activating protein 35)
- ARID1A (AT-rich interaction domain 1A)
- ARL4C (ARF like GTPase 4C)
- ASGR2 (asialoglycoprotein receptor 2)
- ASMT (acetylserotonin O-methyltransferase)
- BAD (BCL2 associated agonist of cell death)
- BCLAF1 (BCL2 associated transcription factor 1)
- BTN2A2 (butyrophilin subfamily 2 member A2)
- CBFA2T2 (CBFA2/RUNX1 partner transcriptional co-repressor 2)
- CCL5 (C-C motif chemokine ligand 5)
- CCNB1 (cyclin B1)
- CCNO (cyclin O)
- CDC16 (cell division cycle 16)
- CHD7 (chromodomain helicase DNA binding protein 7)
- CHI3L1 (chitinase 3 like 1)
- CHRNG (cholinergic receptor nicotinic gamma subunit)
- CROCC (ciliary rootlet coiled-coil, rootletin)
- DAXX (death domain associated protein)
- DPF2 (double PHD fingers 2)
- DRAM1 (DNA damage regulated autophagy modulator 1)
- EDRF1 (erythroid differentiation regulatory factor 1)
- EHMT1 (euchromatic histone lysine methyltransferase 1)
- EPS8L2 (EPS8 signaling adaptor L2)
- FGA (fibrinogen alpha chain)
- FOSL1 (FOS like 1, AP-1 transcription factor subunit)
- FUBP1 (far upstream element binding protein 1)
- GGCX (gamma-glutamyl carboxylase)
- GM2A (ganglioside GM2 activator)
- GRN (granulin precursor)
- GZMK (granzyme K)
- ICE1 (interactor of little elongation complex ELL subunit 1)
- IGFBP1 (insulin like growth factor binding protein 1)
- IGFBP2 (insulin like growth factor binding protein 2)
- IKBKE (inhibitor of nuclear factor kappa B kinase subunit epsilon)
- ITGB3 (integrin subunit beta 3)
- KAT7 (lysine acetyltransferase 7)
- KCNG1 (potassium voltage-gated channel modifier subfamily G member 1)
- KCNQ3 (potassium voltage-gated channel subfamily Q member 3)
- KHDRBS3 (KH RNA binding domain containing, signal transduction associated 3)
- KRT6B (keratin 6B)
- MAP2K5 (mitogen-activated protein kinase kinase 5)
- MIR9-1HG (MIR9-1 host gene)
- MYL9 (myosin light chain 9)
- NR2F6 (nuclear receptor subfamily 2 group F member 6)
- NRG1 (neuregulin 1)
- PDIA6 (protein disulfide isomerase family A member 6)
- PDPK1 (3-phosphoinositide dependent protein kinase 1)
- PMPCA (peptidase, mitochondrial processing subunit alpha)
- PNLIPRP2 (pancreatic lipase related protein 2 (gene/pseudogene))
- POU2F2 (POU class 2 homeobox 2)
- PRY (PTPN13 like Y-linked)
- PTPN21 (protein tyrosine phosphatase non-receptor type 21)
- PYGL (glycogen phosphorylase L)
- QTGAL (queuosine-tRNA galactosyltransferase)
- RAP1GAP (RAP1 GTPase activating protein)
- RARB (retinoic acid receptor beta)
- RPA2 (replication protein A2)
- SH3BP5 (SH3 domain binding protein 5)
- SLC5A6 (solute carrier family 5 member 6)
- SMC4 (structural maintenance of chromosomes 4)
- ST3GAL6 (ST3 beta-galactoside alpha-2,3-sialyltransferase 6)
- STAT5B (signal transducer and activator of transcription 5B)
- TCERG1 (transcription elongation regulator 1)
- TGFB1 (transforming growth factor beta 1)
- TIMM17B (translocase of inner mitochondrial membrane 17B)
- TSC22D3 (TSC22 domain family member 3)
- UBE3C (ubiquitin protein ligase E3C)
- VPS26C (VPS26 endosomal protein sorting factor C)

Gene set: CPC014 ASC 24H-BRD-U43867373-10.0
